Organism: Homo sapiens
Source: Enrichr library L1000 Kinase and GPCR Perturbations
Set type: genes differentially expressed after knockdown, knockout, mutation or overexpression of the named gene
Resource: https://clue.io/

Up-regulated or higher (300):
ABCA11P, ADCYAP1R1, ADGRB3, ADRB1, AFDN, AGFG2, AHDC1, AKAP13, ALDH1L1, ANP32A-IT1, ART1, ASMT, ATP2B3, AVPR1A, B3GALT1, B3GALT4, B3GALT5, B4GALT7, BAIAP2L2, BRSK2, BTC, BTN2A2, BTRC, C1orf35, C22orf46P,
C2CD2, C5AR2, CAB39L, CAMK2B, CANT1, CBFA2T2, CCDC134, CCDC40, CCDC90B, CD300C, CDC14B, CDKAL1, CEP104, CEP162, CEP164, CFAP74, CHAT, CHRNA10, CNOT4, COQ7, COX6A2, CSNK1A1, CSPG5, CTAGE1, CTAGE11P,
DCAKD, DCC, DDX42, DDX43, DDX49, DELEC1, DHX57, DLGAP1, DLX6, DOK2, DPF3, DPH5, DPY19L4, DUS2, DUSP26, EFCAB6, EFNB1, EGFR, EID1, ELOVL5, EML2, EPHB2, EPS15L1, ERAP1, ERC2-IT1,
EWSR1, FAAP100, FABP3, FAM182B, FAM193A, FAM76A, FAM90A1, FARS2, FBXL18, FBXO24, FBXO40, FBXW2, FGF22, FKBP4, FMO5, FN3K, GABBR2, GABRQ, GALK2, GATA4, GCNT4, GDF11, GIPR, GLA, GLUD2,
GNA12, GNL3LP1, GOLGA6A, GPR45, GPR50, GSTO1, H2BC10, H6PD, HABP4, HCG4, HCRTR1, HEMK1, HES1, HFE, HGSNAT, HLA-DRB4, HOXD9, HTR1E, HYDIN, ID2, IFNA2, IFNA6, IFT27, IGHG1, IL21,
IL5, IQCK, IRGQ, ITPR2, JAK3, JPH2, JPH3, KATNA1, KCND1, KCNJ4, KCNK13, KIAA1654, KLHL22, KRT19P2, KRT35, LINC00474, LLPH, LOC100134713, LOC100287483, LOC155060, LOC400084, LOC646934, LOC729164, LOC92249, LRRC1,
LZTS1, MAGEL2, MAPK4, MC3R, MCF2, MEGF8, MGAT5, MIP, MLH3, MLNR, MMP27, MSH2, MSH3, MTSS2, MYBBP1A, MYCNOS, MYO15B, NCAPH2, NCDN, NECAB2, NFATC4, NOL10, NOL7, NOX3, NPHS1,
NR2E3, NRDE2, NTN3, NTNG1, OLFML1, ONECUT1, OPN1SW, OR2H2, OR7C1, OTUD4, OTUD7B, PAPOLB, PCYT1B, PDE12, PHAF1, PHF14, PHF3, PLCB1, PLSCR2, PMS2P4, POFUT2, POLL, POU3F4, PPARA, PPIA,
PPP2R1A, PPWD1, PPY2P, PRDM9, PRKD1, PRKN, PRLR, PSG11, PTPN21, PWAR5, QTMAN, RAB40A, RABEPK, RGS12, RHBG, RIN3, ROS1, RPL13, RPL3, RPL7, RPS20, RPS6KA6, SAFB, SARDH, SCN2B,
SCN8A, SEMA3D, SEMA4F, SEMA4G, SEMA6C, SENP6, SERTAD3, SGCA, SIRT5, SLC24A1, SLC25A30, SLC2A4, SLC7A4, SLF2, SLIT1, SMG6, SNTB2, SORCS3, SOX4, SPHK2, SSTR1, STEAP1, STXBP2, SUGP1, SYDE1,
TAF6L, TAS2R3, TBC1D22A, TBX1, TCAP, TCF20, TDRKH, TERT, THAP9, THRB, TIMP1, TMEM131, TMOD2, TNNT3, TRABD, TRIO, TRMT61A, TRMT9B, TSEN2, URB1, UST, VENTX, VENTXP1, VPS53, WDR45B,
WIZ, WNT6, WRNIP1, XCR1, XPNPEP3, XRCC6, XYLB, YBX3, YIPF1, YY1AP1, ZC3H14, ZFAND3, ZIC4, ZKSCAN1, ZMAT5, ZMYM6, ZNF174, ZNF205-AS1, ZNF280B, ZNF343, ZNF460, ZNF549, ZNF613, ZNF696, ZNF764

Down-regulated or lower (300):
ARPIN, CRHR2, RECQL4, ACR, SGCB, CACNA1F, CCR5, NRP2, LOC100129250, HCN4, LOC100505870, SNAP25, DNAJC8, ALG8, NBEA, FURIN, GML, SIGLEC8, GOLGA1, TTI2, FOXD2, ODF1, CERS2, GMCL1, MARCHF6,
FOXJ1, SPTBN4, CTSF, DNM1, CLDN14, USP34, DDC, TES, SLC35E2B, PIWIL2, MAP1A, PIK3R4, ADH7, MNAT1, CAPN11, CER1, MKS1, LARGE1, PCSK6, RPS13, PRRG2, ERP44, SYCP2, CREBZF, TRGV5,
TEX11, ADRA1A, TBX6, ULK4, ABHD6, CYP2A7, FUT3, RPL30, CDC27, SLC66A1, AKR7A3, MAGEC3, GLE1, DPF2, CEND1, ACRV1, MIF, RPL9, TAF9B, ZNF654, N4BP2L2-IT2, CCT5, PROZ, FBP1, CLTC,
SCARB1, GJC2, OSBPL10, ETV7, HMG20B, RFX7, NDUFAF5, IFNA10, ADIPOR2, OTUB1, PLEKHA5, SLC8A1, HIPK3, RAB14, C14ORF56, IGF1R, APBA1, SLC2A8, TLR3, KRT38, MRPL35, CENPO, RIMS3, SLC67A2, NAA80,
HTR7P1, NME8, PLEKHG3, DUX1, KIF13A, LYPLA1, PRPS1L1, LINC01565, BLTP2, GCGR, PIERCE1, RPL27, NOS3, UBE2D2, VPS13D, GRIK2, ZKSCAN3, BCL9, EDRF1, EPB41L4B, RAN, PLA2G3, IFNA21, CYLC1, RBM5,
RPS15A, GSTCD, KDM4D, NEUROD4, NME1, GAPVD1, PHF7, POLR2K, SDHD, NR6A1, FRS3, NAA35, ABCC6, SLC25A46, GABPB1-IT1, VPS39, RPS10, KRT37, RPL32, PIN1, ATG13, ZBTB1, XPO7, SLC6A6, KRT83,
GAGE1, RSU1, TBC1D1, ZSCAN32, SIGLEC7, MYCBP, CRADD, NUP188, CABP5, NTHL1, TRIM14, ZFTA, CTRL, POU3F1, BTD, COQ3, FAM186A, RRH, CYRIB, SLC19A3, C1orf159, DONSON, LRP8, RHO, KRTAP5-9,
DPY19L1, GTF2A2, PPIB, TMCO1, AMMECR1, SMPDL3B, PRKACG, UMPS, LGALS1, ZZEF1, OR52A1, TLR6, MUL1, BCORL1, EBAG9, ZNF335, ID3, HSD17B3, AIPL1, TLE1, RFPL3, TKT, KNG1, GPD1, FABP4,
IFT46, FHOD1, DNM2, RUNX2, LOC100129648, NUP88, LOC441601, HPSE2, PITX2, DLX4, CARD14, EPCAM, NDUFB6, GRIK3, PIGZ, CYLC2, IP6K1, PIAS1, RPS14, LTB4R, MAS1, PRPF4, PHF20L1, RPS6KA1, EBI3,
ZPBP, MIR622, RUFY2, LTC4S, NCOA3, LYPLA2P1, GPR32, AGFG1, NUP85, BUB1, H1-10, GFM1, B3GNT4, GPR31, CCR3, TMSB10, PCMT1, ATAD5, GRIP2, RPS12, MFAP3, PLA2G4A, CDC25A, CT62, ITGAE,
CATSPERZ, FCN2, PMM2, MAIP1, ZBTB18, AKAP4, MSR1, UBQLN3, LAMB4, CHRNA6, KCNK7, GIGYF2, NPAT, LSM5, CHRNB3, PARP1, PDHA2, SDC1, CLASP1, DIAPH2-AS1, MUC8, USH2A, GNPAT, KCNB2, TRPA1,
NAA11, ACKR5, PRUNE1, METTL16, RPA4, HUWE1, TRIM66, PNMA2, ST8SIA4, RPL41, MVK, ZBTB44, PIK3C3, FNDC8, CUL3, GJB3, OR7A17, RRM2, RPS6, A4GNT, CNOT1, ATP8A2, PDE6G, GRM8, TULP2

Gene list: RPS6KA1 knockdown 96h A375
